Organism: Homo sapiens
Source: Enrichr library LINCS L1000 Chem Pert
Set type: genes differentially expressed after treatment with a drug or compound
Resource: https://clue.io/

Up-regulated or higher (39):
- AURKA (aurora kinase A)
- CEP104 (centrosomal protein 104)
- MKNK1 (MAPK interacting serine/threonine kinase 1)
- CPNE3 (copine 3)
- UTP14A (UTP14A small subunit processome component)
- PPID (peptidylprolyl isomerase D)
- PLK1 (polo like kinase 1)
- RETREG2 (reticulophagy regulator family member 2)
- CHCHD7 (coiled-coil-helix-coiled-coil-helix domain containing 7)
- CMPK1 (cytidine/uridine monophosphate kinase 1)
- HDAC6 (histone deacetylase 6)
- EYA2 (EYA transcriptional coactivator and phosphatase 2)
- CTRB2 (chymotrypsinogen B2)
- GCAT (glycine C-acetyltransferase)
- P4HA2 (prolyl 4-hydroxylase subunit alpha 2)
- CDKN1C (cyclin dependent kinase inhibitor 1C)
- ITGA2B (integrin subunit alpha 2b)
- GLP1R (glucagon like peptide 1 receptor)
- DPT (dermatopontin)
- ACO2 (aconitase 2)
- HCG4B (HLA complex group 4B)
- KARS1 (lysyl-tRNA synthetase 1)
- FBLN1 (fibulin 1)
- ELF5 (E74 like ETS transcription factor 5)
- STX1A (syntaxin 1A)
- FPGS (folylpolyglutamate synthase)
- ATXN2L (ataxin 2 like)
- ARHGAP25 (Rho GTPase activating protein 25)
- ARMC9 (armadillo repeat containing 9)
- EIF4B (eukaryotic translation initiation factor 4B)
- PSMB10 (proteasome 20S subunit beta 10)
- ADAMTS8 (ADAM metallopeptidase with thrombospondin type 1 motif 8)
- IQCH (IQ motif containing H)
- PODNL1 (podocan like 1)
- SLC25A46 (solute carrier family 25 member 46)
- LIPA (lipase A, lysosomal acid type)
- ZNF862 (zinc finger protein 862)
- HAVCR1 (hepatitis A virus cellular receptor 1)
- IPO9 (importin 9)

Down-regulated or lower (35):
AAGAB, ABCG1, ACLY, AKAP17A, ANKRA2, ATP6V0E1, ATP6V1C1, C3, CAPG, CCDC40, CENPC, CHPF2, CORO1A, CYP2E1, DNPH1, DPT, DPY19L2P2, EML3, ENPP1, FGA, GMDS, HFE, HSPH1, IDH3B, IDUA,
IGHM, KNOP1, KXD1, MELK, NPRL3, RASGRP2, RELB, RFC2, TMEM109, ZNF586

Gene set: CPC018 HEPG2 6H-cymarin-10.0
